# A549 TUCIDINOSTAT 10UM 72H

Organism: Homo sapiens
Source: Enrichr library Sciplex Drug Perturbation Signatures 2025
Set type: genes differentially expressed after treatment with a drug or compound
Resource: https://jaspar.elixir.no/

Up-regulated or higher (500):
AAMDC, ABCA1, ABCC4, ABI2, ABL2, ABLIM1, ABTB2, ABTB3, ACSL4, ACYP2, ADAM17, ADAM22, ADAMTS6, ADGRG6, AFF1, AGFG1, AGTPBP1, AHCYL1, AHR, AKAP13, AKIRIN1, AKR1B1, ALPK2, AMN1, ANK3,
ANXA1, APBB2, APLP2, APP, APTX, ARHGAP12, ARHGAP18, ARHGAP26, ARHGAP32, ARHGAP44, ARHGAP5, ARHGAP9, ARHGEF28, ARID5B, ARIH1, ARL15, ARMH1, ATF6, ATL2, ATP1B1, ATP2B1, ATP6V1D, ATP8B1, ATXN2, AUTS2,
B4GALT5, BCL6, BICD1, BLTP1, BLVRB, BMERB1, BMP4, BORCS5, BTG1, C3, CACNA2D3, CACNB4, CACNG7, CADM1, CADM2, CCDC88A, CCNI, CCNYL1, CD46, CD59, CDC42BPA, CDC50A, CDK6, CEMIP2, CHD1,
CHD4, CHGB, CHRM3, CLASP2, CLCN3, CLMN, CLU, CMTM8, CNKSR3, COL4A6, CPEB4, CPM, CREB5, CRIM1, CSNK1A1, CSNK2A2, CSTPP1, CTSB, CXADR, CXXC1, CYFIP2, CYP24A1, CYTH1, DAAM1, DCBLD1,
DCBLD2, DENND4A, DENND4C, DFFA, DLC1, DNAH14, DNAH7, DNAJC1, DNER, DNM3, DOCK3, DOCK4, DOCK5, DPYD, DST, DZIP1, EDA, EEF2, EEPD1, EGFR, EGR1, EIF2S3, ELL2, ELOF1, EML4,
EML6, ENAH, ENOX1, ENSA, ENTREP2, EPAS1, EPS8, ERBB4, ERC2, ESRRG, EXOC6B, FAM107B, FAM13A, FAM13B, FAT1, FBXL2, FBXL20, FBXL7, FGA, FGD6, FGG, FHIT, FMN2, FMNL2, FN1,
FNDC3B, FOS, FOXN3, FOXO1, FOXO3, FRMD5, GDA, GDE1, GINM1, GLS2, GNPTAB, GOLGA4, GPCPD1, GPRC5A, H3-3B, HERC1, HIBADH, HIF1A, HIP1, HLTF, HM13, HNRNPC, HOMER2, HS2ST1, HSDL2,
HSP90B1, IER3, IGF1R, IGF2BP2, IGF2R, IGFBP4, IL18, IL6ST, ITGA3, ITGA6, ITGAV, ITGB1, ITM2B, ITPR2, JARID2, KCNH7, KCNQ3, KDM5B, KHDRBS1, KIAA1217, KIF5C, KLHL29, KMT2C, KRT18, KRT20,
KRT8, LAMA4, LAMP2, LIFR, LIMA1, LIMCH1, LIPH, LMBR1, LMCD1, LNX1, LPCAT2, LRBA, LRPPRC, LRRC49, LSR, MACF1, MACROD2, MAGED1, MAGI3, MAML2, MAML3, MAP1B, MAP3K8, MAPK8, MAPT,
MARCHF3, MARCKS, MBNL1, MBOAT2, MED12L, MEGF8, MEIS2, METAP2, MICU1, MINDY2, MKLN1, MKNK2, MLEC, MMAB, MORC4, MPP2, MPP7, MRPL13, MYCBP2, MYH14, MYH9, MYO1B, MYO1E, MYO9A, NABP1,
NCAM1, NCOA1, NCOA3, NCOA7, NEBL, NEDD9, NEK7, NHS, NKD1, NMNAT2, NR3C1, NR4A1, NR6A1, NREP, NRXN3, NSMCE2, NUFIP2, OTUD7A, PABPC1, PALLD, PANK3, PARD3B, PBX1, PCLO, PCM1,
PCNX1, PCNX2, PCSK5, PCYOX1, PDCD6IP, PDE3A, PDE4B, PDGFC, PDK4, PDLIM5, PDZD8, PEG10, PELI1, PGRMC2, PHACTR2, PHLDB2, PIAS1, PIBF1, PICALM, PIK3C2A, PKM, PLA2G4A, PLCB1, PLD3, PLEKHH2,
PLEKHM3, PLOD2, PM20D1, PON2, PON3, PPARG, PPCDC, PPFIBP1, PPM1E, PPM1G, PPM1H, PPP2R2A, PRAG1, PRKAA2, PRKCB, PRKCSH, PRKG1, PRKN, PRSS23, PRSS3, PSD3, PSME4, PTBP3, PTEN, PTPRF,
RAB11FIP1, RAB1A, RAB31, RAB3B, RAB3IP, RABEP1, RABGAP1L, RACK1, RAD51B, RALGAPA1, RALGAPA2, RANBP17, RAPGEF2, RB1CC1, RBM20, RBM47, RBMS1, RDX, REEP3, RERE, RGS7, RHOBTB1, RIMS2, RNASE1, RND3,
RNF217, RNF24, RNF43, RNFT2, ROBO1, ROCK2, RORA, RPL11, RPL13A, RPL15, RPL18, RPL28, RPL3, RPLP0, RPS16, RPS18, RPS2, RPS21, RPS3, RPS5, RPS6KA5, RPS6KC1, RTN3, RTN4, RYBP,
RYR2, SAMD12, SAMD4A, SARAF, SATB2, SBNO1, SCARB2, SCD, SCGB1D1, SDK1, SEL1L, SEMA3A, SEMA3C, SEPTIN11, SERINC5, SERPINE1, SERPINE2, SERTAD2, SETD5, SFMBT2, SFRP1, SFTPA2, SH3PXD2B, SKIC3, SKIL,
SLC23A1, SLC2A13, SLC2A3, SLC35D4, SLC38A1, SLC38A2, SLC39A14, SLC44A1, SLC4A8, SLC7A2, SLC8A1, SLFN5, SLTM, SMAD2, SMYD3, SND1, SOAT1, SOX4, SPATA17, SRRM3, SSBP2, SSR1, ST3GAL1, ST6GALNAC3, STAT3,
STK24, STK33, STRBP, STT3B, STXBP1, STXBP5, SYT1, SYTL2, TAF2, TANC1, TANC2, TAOK3, TASP1, TAX1BP1, TBL1XR1, TCF7L2, TERF2, TES, TFPI2, TGFB2, TGFBI, TGIF1, TGM2, TGOLN2, TIAM1,
TIPARP, TJP1, TMBIM6, TMEFF2, TMEM106B, TMEM178B, TMEM41B, TMTC2, TMTC3, TOR1AIP2, TPR, TRIM2, TRIM9, TRIO, TSPAN5, TTC3, TUSC3, TXNIP, TXNRD1, UACA, UBASH3B, UBE2E2, UBE2H, UGCG, UGGT1,
UGGT2, UNC13A, UNC5D, URB1, USP25, USP9X, VEZT, VMP1, WDPCP, WIPF2, WSB1, WWC3, WWP2, XPR1, YBX3, YWHAB, YWHAG, ZFP36L1, ZFP36L2, ZHX3, ZMAT4, ZMYND8, ZNF217, ZNF367, ZSWIM6

Down-regulated or lower (500):
AARS1, AATF, ABCC1, ABCC2, ABCC3, ABHD12, ABL1, ABR, ACACA, ACLY, AGO2, AGR2, AKAP10, AKAP12, AKR1B10, AKR1C1, AKR1C3, ALDH1A1, ALDH3A1, ALDH3B1, ANKRD30A, ANKRD44, ANP32B, ANXA2, AP2B1,
ARFGEF2, ARHGAP11A, ARHGAP11B, ARHGAP24, ARID1B, ARID2, ASAP1, ASH1L, ASPH, ASPM, ASXL1, ASXL2, ATAD2, ATAD5, ATE1, ATG7, ATP2A2, ATRX, ATXN7L1, AURKA, AVEN, AVL9, BAIAP2L1, BAZ1A, BAZ1B,
BAZ2B, BBX, BCAS3, BCL2L1, BCLAF1, BLTP2, BMPR1B, BPTF, BRAF, BRCA1, BRI3BP, BRIP1, C1QBP, C5, CA12, CACNA1D, CACNA2D1, CAMK2D, CAMKMT, CAPNS1, CCAR1, CCDC138, CCND1, CCND3, CCT4,
CD44, CDC25C, CDC27, CDR2, CENPE, CENPF, CENPP, CEP128, CEP192, CFH, CFLAR, CHD3, CHD9, CKAP4, CLIP1, CMIP, CNTN1, CNTNAP3, CNTNAP3B, COL5A2, COP1, COX8A, CP, CPEB2, CPLX2,
CREBBP, CRTC3, CSDE1, CSE1L, CSGALNACT1, CTBP2, CTPS2, CUX1, CYP4F3, CYRIB, DAPK1, DCAF1, DCAKD, DDB2, DDX17, DENND5B, DHDDS, DIAPH2, DIAPH3, DIP2B, DIS3L, DLG1, DNAAF9, DNAJC5, DNM1,
DOCK10, DSTN, DTL, E2F3, ECPAS, ECT2, EEF1D, EFNA5, EGLN1, EHBP1, ELMO1, ENO1, EPB41L1, EPDR1, ERBB3, ERCC6L2, ESYT2, ETFA, ETNK1, EVA1C, FADS2, FAF2, FAM222B, FANCA, FANCI,
FBXL17, FBXO17, FBXW4, FCGBP, FILIP1, FLNA, FLNB, FLVCR1, FNBP4, FOSL1, FRMD3, FTH1, FTL, GAPDH, GBE1, GCLM, GCNT2, GEN1, GGNBP2, GLIS3, GMDS, GNAQ, GNB1, GOLPH3L, GOSR1,
GPC6, GPX2, GRAMD1B, GSR, GTF2I, GULP1, HACD2, HDGF, HDLBP, HECW1, HGD, HGSNAT, HIPK2, HMGCS1, HNF1A, HNRNPL, HNRNPUL1, HP1BP3, HSPD1, IARS1, IBTK, IGF2BP1, IGFBP3, IGSF11, IMMP2L,
INO80, IQGAP1, IQGAP2, ITFG1, ITGB5, JUP, KANK1, KANSL1, KAT6B, KATNBL1, KDELR1, KIAA0319, KIF13A, KIF18B, KIF23, KIF4A, KIFC3, KNTC1, KPNB1, KRT7, KRT81, KYNU, LASP1, LATS2, LDHA,
LDLRAD4, LGALS12, LHFPL2, LIMS1, LLGL2, LPAR1, LPP, LRIF1, LRP10, LRP8, LYPLA1, MAP3K20, MAP4K4, MAP4K5, MAP7, MBD5, MCM4, MCPH1, MCU, MDM2, MED13, MEGF9, MELK, METTL16, MGST1,
MIA2, MIS18BP1, MISP, MKI67, MLLT10, MLPH, MORF4L1, MSH3, MSI2, MTHFD1L, MTUS1, MUC5AC, MUC5B, MUSK, MYADM, MYO10, MYO18A, MYO19, MYO5C, MYOF, NAMPT, NBEAL1, NCOA2, NCOA6, NCOR1,
NDUFAF6, NEB, NEDD4, NF1, NFAT5, NFIA, NFIB, NFX1, NHSL1, NINL, NOSTRIN, NPAS2, NQO1, NRCAM, NRG1, NRP1, NSD1, NSD2, NTRK3, NUCKS1, NUMB, OPA3, OPHN1, OSBPL10, P4HB,
PACS1, PAN3, PAPPA, PAQR5, PBX3, PCDH9, PCDHB16, PCSK6, PDE10A, PDE4D, PDE7B, PDE8A, PER2, PFN1, PHACTR4, PHC3, PHGDH, PHLPP1, PHPT1, PIR, PKP4, PLCH1, PLEC, PLEKHA6, POLA1,
POLR2A, POTEF, PPIB, PPP2R5E, PPP4R3A, PRC1, PRKCA, PRKDC, PROC, PROCR, PROSER3, PRPF8, PRR11, PRRC2C, PSMC4, PTMS, PTPN12, PTPRG, PUM2, PUS7, QRICH1, QSER1, R3HDM1, RAB10, RAB11FIP3,
RAD18, RAP1B, RASAL2, RBBP8, RBFOX3, RBM3, RBM39, RBM6, RBPMS, RC3H1, REV1, REV3L, RFWD3, RICTOR, RIN2, RNF19A, RNF213, RPH3AL, RPRD2, RPS11, RPTOR, RRBP1, S100A4, S100A6, SCAF11,
SCMH1, SEC31A, SENP6, SEPTIN9, SETBP1, SFXN5, SH3D19, SH3KBP1, SH3PXD2A, SH3RF1, SHANK2, SHLD2, SIPA1L3, SLC12A2, SLC22A3, SLC30A5, SLC38A9, SLC39A11, SLC3A2, SLC41A2, SLC7A11, SLC7A5, SMC4, SMC5, SMG6,
SMIM44, SNRPB, SP3, SPATS2, SPATS2L, SPECC1, SQSTM1, SREBF2, SREK1, SRGAP1, SRPK1, SRRM2, SRSF4, SSH2, ST3GAL3, ST6GAL2, STAT5B, STAT6, STX8, SUCLG2, SUMO2, SVIL, TACC1, TAOK1, TBC1D5,
TBC1D8, TBL1X, TCEA1, TCERG1, TCF12, TCF25, TEAD1, TET3, TFPI, THSD4, THSD7A, TKT, TLK1, TM4SF1, TM4SF20, TM4SF4, TM9SF3, TMED3, TMEM117, TMOD3, TMPO, TMSB10, TNPO1, TNRC18, TNS3,
TOP2A, TOPBP1, TP53, TP63, TPI1, TPM4, TPX2, TRA2A, TRAM1, TRPC4AP, TRPM7, TTC6, TUBA1B, TUBB, UBA2, UBE2R2, UBL4A, UBTF, UCK2, UGDH, UNK, USO1, USP34, USP36, UVRAG,
VCP, VPS13B, VPS35L, VSIG10, VTI1A, WDHD1, WDR20, WDR62, WNK1, WWTR1, XRCC5, YAP1, YWHAE, YWHAQ, ZBTB20, ZBTB38, ZCCHC8, ZFHX3, ZFR, ZMYM4, ZNF148, ZNF207, ZNF609, ZNF618, ZRANB3
